Organism: Homo sapiens
Source: Harmonizome dataset LINCS L1000 CMAP Chemical Perturbation Consensus Signatures
Set type: small molecule perturbation
Association: gene-small molecule associations by differential expression of gene following small molecule perturbation
Measurement: gene expression by L1000 assay

Increased expression (207):
SERTAD3, SCCPDH, GCFC2, ID1, HNRNPD, TSKU, ZNF236, UGP2, MTMR2, ZNF334, ATIC, DNASE1L1, UBL4A, PIGB, CCDC92, ABCA11P, PDE1A, MLANA, FASTKD2, UNC45A, TGFBRAP1, KAZALD1, TTC31, GNGT1, GRSF1,
CACNA1G, POLI, TMEM185B, TBL1Y, TLK1, SNUPN, NUBP1, AIMP2, SLC20A1, PJA1, COQ3, SLC41A3, MCMBP, SETBP1, MRPL19, PCDHB6, GFRA1, NFU1, TM4SF1, KERA, ZNF33B, SLC38A6, STAG1, NUDT13, FAT4,
TRMT61B, FZD10, ANKRD26, HDAC4, RAN, RAB28, PYGO1, EXO5, VBP1, EFNB3, ASAP2, MTNR1A, HTRA2, UTS2, OLFML2B, SHLD2, RAB40AL, NPM3, H3C1, TRPC3, DCC, MRTFB, MSANTD2, RERGL, QSER1,
DRC8, GTF3C2, NDUFAF4, SEPTIN11, ORC2, CPS1, MAGEB3, TRDMT1, NUP54, OR1A1, PFAS, GEMIN6, IL26, ATRAID, FEZ2, TRIM29, PSMA4, MRPS18C, THNSL1, ISLR, TMEM127, PDE3A, TAS2R10, COPS8, ZIC1,
NCOA1, GPN2, SLC16A6, DKK2, REV1, SREK1, CRIP1, PRR4, APEX1, PARP3, USH2A, ZNF37BP, SPATS2L, STATH, RNF32, BMPR1A, MAGEA3, PRKDC, PCDHB13, PDLIM4, NSMCE4A, RAG2, TMC7, SOHLH2, STK25,
SNHG32, CYREN, MTIF2, HMG20A, TTC27, BBIP1, SLC24A1, SEPHS1, NBN, RANBP1, S100A4, IGF1R, SEMA4F, TPK1, UBE2D4, BDH2, PEX10, MXRA8, PANK2, PPP4R3B, ITPA, SMAD7, SMARCAL1, IL2RA, IRAK1,
FCF1, CUTC, DTYMK, FSCN2, BAG2, MAGEA12, SENP7, FBXO40, ATP9B, OR51E2, LINC00472, TSPAN8, PFDN4, PCDHB11, TBX2, SMAD2, ASMTL-AS1, SLC25A21, ETFA, BABAM2, TEX261, LUC7L2, NKTR, GCNT3, RBMX,
TRPC1, SNRNP27, WSB2, TRAF3, SPOCK3, ELOVL2, GTF2IRD1, PHF14, RTEL1, RXYLT1, CTPS2, RCOR3, MTRF1L, NAGLU, NPY1R, TLL1, ZNF84, SNAPC5, SFN, H2AC8, NPAT, DMC1, HARS2, YEATS4, NAALADL1,
MLH3, CHML, C3orf18, ARHGEF40, TCTN3, COQ7, PMF1

Decreased expression (149):
PTK2B, TEX2, ZER1, C2CD2L, SERPINB7, CETP, UBE2O, DENND3, WBP2, TSPYL2, CXADR, SYBU, VAV1, TUFT1, CYP17A1, RNASE3, PRRG4, TCP11, RPL30, CALCOCO1, PRAMEF10, CRYM, SCPEP1, SCAMP5, TNFSF18,
ARRB2, SPOCK2, ALDH9A1, PKD1, ITGB7, PPP2R5B, TMEM53, GPBP1L1, IL2RG, VSNL1, SLC1A1, KHK, PADI2, SLC31A1, PTPN1, CHI3L1, IL6R, PPP1R10, ARHGAP33, CHST4, RHCE, AKAP17A, RORA, ABCA7, GAPVD1,
HSPA13, ANKRD13C-DT, WDR26, HK3, MICAL1, GLG1, EPX, HAGH, IL17RA, TMCC2, COPA, KCNJ5, CDC34, HLA-E, FOLR3, INHBC, MAGT1, GNG3, PAPSS2, KDM5B, GRIN2C, HYOU1, CYP21A2, RADX, PRR36,
FCHO1, PRODH, ADIPOR1, KDM4C, FLCN, SEC23B, SOX2, SCARB1, RNASE2, TMEM51, SSBP3, RANBP10, SREBF2, SEC62, PRRC1, SPINK2, C2, FAM117A, GFOD2, DBT, HOOK1, KANK1, CSF2, CADPS2, SCUBE3,
RPS4X, OTUB1, SV2A, ZNF507, TLN1, FBXO28, NRXN3, KCNN3, DNAJB9, BSN, SYN1, RGN, FICD, ASIC3, SYP, NOTCH4, CDK2AP2, POU5F1B, TUBB4A, SMARCD2, IDH2, KIAA0513, SUMO1, PPFIA3, NDRG4,
CCDC28A, PINLYP, BIK, SLC16A3, KCTD20, DNAJC3, MAP3K13, AHSA1, TACR2, LY9, FAM163A, BSDC1, ANKRD11, LNPEP, MRTFA, AKR1A1, TAF1, LGMN, TMEM40, CACNA1I, PRDM14, CCNT1, OSBP, API5

Gene list: BRD-K48691513
